# CPC019 PC3 6H-BRD-K37043259-10.0

Organism: Homo sapiens
Source: Enrichr library LINCS L1000 Chem Pert
Set type: genes differentially expressed after treatment with a drug or compound
Resource: https://clue.io/

Up-regulated or higher (51):
ACOT9, ACSBG1, ADA, ADD3, AKR1C3, APBA1, APOE, ARHGAP28, ATF1, ATP6V0E1, ATXN2L, B9D2, BABAM2, CA4, CAPRIN1, CASKIN2, CENPS, CEP85, CLN8, COPS8, COPZ2, CRTC3, CRY2, CTRB2, CYP51A1,
DLEC1, FERMT2, GFAP, GINS3, HBB, HDAC6, HLF, HLTF, HNRNPH3, ID4, IDH3A, IGHM, ITGB3BP, JMJD7, LPCAT4, LRPAP1, NNT, NOS3, NR4A3, OR2B2, P2RY14, P2RY2, PTK2B, PVR, SLC14A2,
TM4SF1

Down-regulated or lower (4):
FBN1, CDKN2A, OXCT1, OR7A5
